# LJP006 HA1E 24H-HG-5-88-01-0.12

Organism: Homo sapiens
Source: Enrichr library LINCS L1000 Chem Pert
Set type: genes differentially expressed after treatment with a drug or compound
Resource: https://clue.io/

Up-regulated or higher (40):
ALDH2, ALDH3A2, APOBEC3B, ASPH, ATP6V1D, CA12, CD9, CDC42, CHI3L1, CKB, COCH, COQ8A, FAM13A, GALNT3, GCLC, GPX3, IGHM, KANK1, KLF9, KLHL21, LCN2, LGALS8, LRRN3, LTF, MMD,
MPPED2, PEG10, PERP, PHLDA1, PLIN1, PLOD2, POSTN, RBM47, RPS5, S100A10, SORBS1, SOX9, TESC, TFPI2, UBL3

Down-regulated or lower (38):
- ABCA8 (ATP binding cassette subfamily A member 8)
- ACTA2 (actin alpha 2, smooth muscle)
- AKAP12 (A-kinase anchoring protein 12)
- ASCL1 (achaete-scute family bHLH transcription factor 1)
- CDH11 (cadherin 11)
- CEACAM5 (CEA cell adhesion molecule 5)
- CEACAM6 (CEA cell adhesion molecule 6)
- CLC (Charcot-Leyden crystal galectin)
- CXCR4 (C-X-C motif chemokine receptor 4)
- DCN (decorin)
- DNAJA3 (DnaJ heat shock protein family (Hsp40) member A3)
- DND1 (DND microRNA-mediated repression inhibitor 1)
- EEF1A2 (eukaryotic translation elongation factor 1 alpha 2)
- EIF5A (eukaryotic translation initiation factor 5A)
- FBP1 (fructose-bisphosphatase 1)
- FXYD3 (FXYD domain containing ion transport regulator 3)
- GAS1 (growth arrest specific 1)
- GSTZ1 (glutathione S-transferase zeta 1)
- GTPBP8 (GTP binding protein 8)
- GUSBP3 (GUSB pseudogene 3)
- HOXC6 (homeobox C6)
- MAGEA3 (MAGE family member A3)
- MAPT (microtubule associated protein tau)
- NEBL (nebulette)
- NTRK2 (neurotrophic receptor tyrosine kinase 2)
- PPARG (peroxisome proliferator activated receptor gamma)
- PROS1 (protein S)
- RAPGEF5 (Rap guanine nucleotide exchange factor 5)
- RETREG1 (reticulophagy regulator 1)
- RGS5 (regulator of G protein signaling 5)
- RUNX1 (RUNX family transcription factor 1)
- S100A9 (S100 calcium binding protein A9)
- SFTPC (surfactant protein C)
- SPINK1 (serine peptidase inhibitor Kazal type 1)
- STAR (steroidogenic acute regulatory protein)
- TIMP1 (TIMP metallopeptidase inhibitor 1)
- TSPAN8 (tetraspanin 8)
- YWHAE (tyrosine 3-monooxygenase/tryptophan 5-monooxygenase activation protein epsilon)
